Organism: Homo sapiens
Source: Enrichr library LINCS L1000 Chem Pert
Set type: genes differentially expressed after treatment with a drug or compound
Resource: https://clue.io/

Up-regulated or higher (40):
- FRZB (frizzled related protein)
- BLNK (B cell linker)
- AKR1C2 (aldo-keto reductase family 1 member C2)
- POLD4 (DNA polymerase delta 4, accessory subunit)
- PTMA (prothymosin alpha)
- ARHGEF15 (Rho guanine nucleotide exchange factor 15)
- IGF1R (insulin like growth factor 1 receptor)
- BLOC1S1 (biogenesis of lysosomal organelles complex 1 subunit 1)
- FSCN1 (fascin actin-bundling protein 1)
- CA14 (carbonic anhydrase 14)
- DBNDD1 (dysbindin domain containing 1)
- ARHGAP28 (Rho GTPase activating protein 28)
- RPA2 (replication protein A2)
- CCDC144A (coiled-coil domain containing 144A)
- PLS1 (plastin 1)
- IL16 (interleukin 16)
- ASPHD1 (aspartate beta-hydroxylase domain containing 1)
- HESX1 (HESX homeobox 1)
- ADRA1A (adrenoceptor alpha 1A)
- CCL25 (C-C motif chemokine ligand 25)
- DNMT3L (DNA methyltransferase 3 like)
- CLTA (clathrin light chain A)
- ESR1 (estrogen receptor 1)
- CA12 (carbonic anhydrase 12)
- FOXF1 (forkhead box F1)
- CASP6 (caspase 6)
- TRIM13 (tripartite motif containing 13)
- CEP76 (centrosomal protein 76)
- CXCL10 (C-X-C motif chemokine ligand 10)
- SPACA9 (sperm acrosome associated 9)
- DSG2 (desmoglein 2)
- C6orf47 (chromosome 6 open reading frame 47)
- CR2 (complement C3d receptor 2)
- CLPX (caseinolytic mitochondrial matrix peptidase chaperone subunit X)
- DLGAP4 (DLG associated protein 4)
- CDC45 (cell division cycle 45)
- CALM3 (calmodulin 3)
- YJU2 (YJU2 splicing factor homolog)
- CEP72 (centrosomal protein 72)
- CRISP1 (cysteine rich secretory protein 1)

Down-regulated or lower (5):
ASMT, CD7, COG7, DPT, FAM120A

Gene list: CPC019 HT29 6H-BRD-K68038686-10.0
